# CHIR99021

Organism: Homo sapiens
Source: PTMsigDB
Category: sites that change under a drug in P100 assays

Proteins with sites that go up (63):
- PPP1R7 (protein phosphatase 1 regulatory subunit 7): S12 up
- INPP5F (inositol polyphosphate-5-phosphatase F): S123 up
- FMN2 (formin 2): S499 up
- BIN1 (bridging integrator 1): S296 up; S331 up
- TRIM28 (tripartite motif containing 28): S473 up
- WDR62 (WD repeat domain 62): S1123 up
- CAMSAP1 (calmodulin regulated spectrin associated protein 1): S629 up
- ERC1 (ELKS/RAB6-interacting/CAST family member 1): S21 up
- CAMKK2 (calcium/calmodulin dependent protein kinase kinase 2): S511 up
- HNRNPM (heterogeneous nuclear ribonucleoprotein M): S452 up
- PPP1R12C (protein phosphatase 1 regulatory subunit 12C): T560 up
- SYNPO2L (synaptopodin 2 like): S891 up
- ROCK2 (Rho associated coiled-coil containing protein kinase 2): S1361 up
- HTATSF1 (HIV-1 Tat specific factor 1): S481 up
- RPS6 (ribosomal protein S6): S236 up
- RTKN (rhotekin): S106 up
- CFL1 (cofilin 1): S3 up
- MTSS2 (MTSS I-BAR domain containing 2): S274 up
- CUL9 (cullin 9): S1457 up
- MCM6 (minichromosome maintenance complex component 6): S13 up
- LIN54 (lin-54 DREAM MuvB core complex component): S310 up
- ARHGAP28 (Rho GTPase activating protein 28): S636 up
- CDC42BPA (CDC42 binding protein kinase alpha): S1629 up
- MAP4 (microtubule associated protein 4): S806 up
- HMGA1 (high mobility group AT-hook 1): S44 up; S9 up
- HSPB1 (heat shock protein family B (small) member 1): S199 up
- MCM3 (minichromosome maintenance complex component 3): S728 up
- PLEC (plectin): S4386 up
- NCOA5 (nuclear receptor coactivator 5): S126 up
- N4BP1 (NEDD4 binding protein 1): S300 up
- MBD3 (methyl-CpG binding domain protein 3): S144 up
- PUM1 (pumilio RNA binding family member 1): S209 up
- KLC2 (kinesin light chain 2): S610 up
- NELFE (negative elongation factor complex member E): S51 up
- ATAD2 (ATPase family AAA domain containing 2): S41 up
- COPB2 (coat protein complex I subunit beta 2): S859 up
- CEP170 (centrosomal protein 170): S359 up
- SMARCAD1 (SNF2 related chromatin remodeling ATPase with DExD box 1): S79 up
- RANBP2 (RAN binding protein 2): S1509 up
- ZNF318 (zinc finger protein 318): S1896 up
- TICRR (TOPBP1 interacting checkpoint and replication regulator): S865 up
- RBBP7 (RB binding protein 7, chromatin remodeling factor): S3 up
- CBX3 (chromobox 3): S176 up
- MAPK14 (mitogen-activated protein kinase 14): S2 up; Y182 up
- CEP131 (centrosomal protein 131): S47 up; S78 up
- TPD52L2 (TPD52 like 2): S96 up
- NASP (nuclear autoantigenic sperm protein): S421 up
- TOR1AIP1 (torsin 1A interacting protein 1): S143 up
- PNN (pinin, desmosome associated protein): S381 up
- TNS1 (tensin 1): S915 up
- MTFR1 (mitochondrial fission regulator 1): S119 up
- HNRNPLL (heterogeneous nuclear ribonucleoprotein L like): S61 up
- LMNB1 (lamin B1): T20 up
- PCM1 (pericentriolar material 1): S93 up
- TBC1D4 (TBC1 domain family member 4): S318 up
- RNF25 (ring finger protein 25): S450 up
- SEPTIN7 (septin 7): T332 up
- CDC42BPB (CDC42 binding protein kinase beta): S1690 up
- SEC22B (SEC22 homolog B, vesicle trafficking protein): S137 up
- HP1BP3 (heterochromatin protein 1 binding protein 3): S465 up
- AFAP1L1 (actin filament associated protein 1 like 1): S747 up
- HUWE1 (HECT, UBA and WWE domain containing E3 ubiquitin protein ligase 1): S3555 up
- PARN (poly(A)-specific ribonuclease): S557 up

Proteins with sites that go down (63):
- ACIN1 (apoptotic chromatin condensation inducer 1): S561 down
- ADD1 (adducin 1): S12 down
- AHNAK (AHNAK nucleoprotein): S5763 down
- ANP32A (acidic nuclear phosphoprotein 32 family member A): S17 down
- BAG3 (BAG cochaperone 3): T406 down
- BET1L (Bet1 golgi vesicular membrane trafficking protein like): S9 down
- CBX5 (chromobox 5): S92 down
- CCAR2 (cell cycle and apoptosis regulator 2): S124 down
- CNOT12 (CCR4-NOT transcription complex subunit 12): S672 down; S1024 down
- CNOT2 (CCR4-NOT transcription complex subunit 2): S165 down
- CTCF (CCCTC-binding factor): S402 down
- CTTN (cortactin): S261 down
- DYNC1LI1 (dynein cytoplasmic 1 light intermediate chain 1): S421 down
- EIF4ENIF1 (eukaryotic translation initiation factor 4E nuclear import factor 1): S951 down
- FKBP3 (FKBP prolyl isomerase 3): S152 down
- HMGN2 (high mobility group nucleosomal binding domain 2): S29 down
- KPNA2 (karyopherin subunit alpha 2): S62 down
- LMO7 (LIM domain 7): S246 down
- LRRC47 (leucine rich repeat containing 47): S431 down
- MAP2 (microtubule associated protein 2): S188 down
- MAP7D1 (MAP7 domain containing 1): S232 down
- MARCKS (myristoylated alanine rich protein kinase C substrate): S167 down
- MAZ (MYC associated zinc finger protein): S302 down
- MCM4 (minichromosome maintenance complex component 4): S120 down
- MKI67 (marker of proliferation Ki-67): S1071 down; S1679 down; T1193 down; S648 down
- MSL2 (MSL complex subunit 2): S345 down
- MTCL1 (microtubule crosslinking factor 1): S1730 down
- MYBBP1A (MYB binding protein 1a): S1290 down
- NONO (non-POU domain containing octamer binding): T450 down
- NPHP4 (nephrocystin 4): S142 down
- NPM1 (nucleophosmin 1): S254 down; T199 down; T237 down
- NUCLEOLIN (nucleolin multifunctional protein): T121 down; T76 down
- PAICS (phosphoribosylaminoimidazole carboxylase and phosphoribosylaminoimidazolesuccinocarboxamide synthase): S27 down
- PBK (PDZ binding kinase): T9 down
- PBRM1 (polybromo 1): T301 down
- PDCD4 (programmed cell death 4): S76 down
- PIMREG (PICALM interacting mitotic regulator): T74 down
- PLIN3 (perilipin 3): S241 down
- PML (PML nuclear body scaffold): S505 down
- POLR2A (RNA polymerase II subunit A): S1864 down
- PPP4R2 (protein phosphatase 4 regulatory subunit 2): T173 down
- RBBP5 (RB binding protein 5, histone lysine methyltransferase complex subunit): S497 down
- RBM8A (RNA binding motif protein 8A): S24 down
- RPL28 (ribosomal protein L28): S37 down
- SAFB (scaffold attachment factor B): S604 down
- SENP6 (SUMO specific peptidase 6): S221 down
- SH3BP4 (SH3 domain binding protein 4): S246 down
- SLTM (SAFB like transcription modulator): S1002 down
- SRC (SRC proto-oncogene, non-receptor tyrosine kinase): S75 down
- SRRM1 (serine and arginine repetitive matrix 1): S638 down; S450 down
- SRSF11 (serine and arginine rich splicing factor 11): S449 down
- TMPO (thymopoietin): S306 down
- TOP2B (DNA topoisomerase II beta): S1581 down
- WDR44 (WD repeat domain 44): S344 down
- ZCCHC8 (zinc finger CCHC-type containing 8): S695 down
- ZEB1 (zinc finger E-box binding homeobox 1): S955 down
- ZEB2 (zinc finger E-box binding homeobox 2): S1050 down
- ZFP14 (ZFP14 zinc finger protein): T223 down
- ZFP30 (ZFP30 zinc finger protein): T321 down
- ZFP82 (ZFP82 zinc finger protein): T333 down
- ZNF30 (zinc finger protein 30): T395 down
- ZNF461 (zinc finger protein 461): T324 down
- ZRSR2 (zinc finger CCCH-type, RNA binding motif and serine/arginine rich 2): S384 down

Proteins with sites that go both ways (4):
- LARP1 (La ribonucleoprotein 1, translational regulator): S774 down; S165 up
- NUMA1 (nuclear mitotic apparatus protein 1): S1225 up; S1840 down; S1862 down
- SRRM2 (serine/arginine repetitive matrix 2): S1320 down; T2409 up; S924 down
- VIM (vimentin): S459 down; S430 up
